Modules of co-essential genes from genome-wide CRISPR screens of cancer cell lines (Wainberg and others, 2021)
Organism: Homo sapiens

Module 1520 (enriched for DNA-dependent DNA replication): CD3EAP, CHMP2A, CLASRP, ERCC2, GEMIN7, GRWD1, LENG1, NUP62, PAF1, PNKP, POLD1, PSMC4, RBM42, RPS16, RPS19, RPS5, RUVBL2, SAE1, SNRNP70, SYMPK, TBCB, TOMM40, UBA2, URI1
Module 1521 (enriched for glycogen metabolic process): DHX36, PPP1CA, PPP1CB, PPP1CC, PPP1R2, PPP1R7, SUGT1
Module 1522 (enriched for low-density lipoprotein particle clearance): CCND3, ECHS1, GFI1, HMHA1, IKZF1, JAK3, LDLR, LDLRAP1, MCEMP1, MYB, PLAGL2, PYCR2, REEP4, SMARCD2, SPI1
Module 1523: CYP2U1, GLRA3, HIST3H2BB, HMGN4, OTUD4, PPP1R42
Module 1524: ACSBG2, FUT3, PPP2R1B, TBXA2R, UBL3, VPS37D, ZNF439, ZNF554
Module 1525 (enriched for protein phosphatase regulator activity): CDCA5, DDX11, DYNC1LI2, ESCO2, GSG2, NDE1, PPP2R5C, PPP2R5D, PPP2R5E, RNF8, SGOL1, SNRK, SRSF10, WDHD1
Module 1526 (enriched for T cell activation): CNTF, HMOX1, ITK, PMM1, PPP3CA, PRSS12
Module 1527 (enriched for regulation of phosphoprotein phosphatase activity): ANKRD52, BRAF, CYB5R4, LCMT1, PPM1A, PPME1, PPP2R4, PPP4C, PPP4R2, PPP6C, PPP6R1, PPP6R3, SMEK1, SMEK2, TIPRL
Module 1528 (enriched for regulation of cell motility): DAPK3, GNA13, LRRFIP2, LUZP1, MPRIP, MYH9, MYL12B, MYL6, MYO9A, NUAK2, PAWR, ROCK1, ROCK2, SPECC1L, STK17B, TMOD3, YWHAE, YWHAQ
Module 1529 (enriched for type I interferon signaling pathway): ACACB, ACADS, ALDH1L2, ANKRD13A, ANO4, BTBD11, CCDC38, CCDC63, CHST11, CUX2, DAO, EID3, FAM109A, FAM71C, HIP1R, HVCN1, LHX5, MPHOSPH9, MYL2, NR2C1, NT5DC3, OAS1, OAS2, OASL, RFX4, RPH3A, SDSL, TBX5, TCTN1, TMEM116, TMEM119, UBE3B, WSCD2, ZNF664
Module 1530 (enriched for ATP metabolic process): ARHGAP18, ARMC2, CLVS2, ENPP1, ENPP3, EPB41L2, FAM26D, FUCA2, IFNGR1, IL22RA2, KIAA1919, METTL24, MOXD1, MTFR2, NKAIN2, OLIG3, OR2A4, PDE7B, PHACTR2, POPDC3, PRDM13, PRSS35, SAMD3, SCML4, SLC22A16, SLC35F1, SMLR1, STX11, TAAR2, TAAR6, TCF21, TPD52L1, TRAPPC3L, VNN1, WISP3
Module 1531: BEST4, CPLX4, IGFL3, PDE3A, PREP, UBE3A, ZER1
Module 1532 (enriched for integral component of Golgi membrane): C1GALT1, CMAS, ELF1, GNE, NANS, PREPL, SLC35A1, SLC39A9, UNC50
Module 1533 (enriched for positive regulation of B cell proliferation): C5orf15, C5orf24, GDF9, IL4, IL5, IRF1, LEAP2, LYSMD3, P4HA2, PCBD2, PCDHA13, PCDHA5, PCDHA7, PCDHB4, PDLIM4, PROB1, RAPGEF6, REEP2, RELL2, SLC22A5, SOWAHA, SPATA24, TMED7
Module 1534 (enriched for transcription initiation from RNA polymerase I promoter): C1orf109, CDIPT, CDK7, CIRH1A, DHX33, KRR1, METTL16, MYBBP1A, OIP5, OSGEP, PELP1, POP5, PRMT1, PRMT5, RPP21, SAE1, TAF1C, TRMT112, WDR18, WDR77
Module 1535 (enriched for metallocarboxypeptidase activity): AGBL3, ANKRD7, ARF5, ASZ1, C7orf61, CAV2, CLDN15, CNPY4, CPA1, CPED1, DNAJB9, FBXO24, FLNC, FSCN3, GRM8, HBP1, IFRD1, IFT22, IMMP2L, KCND2, LAMB1, LRRN3, MOGAT3, NAPEPLD, PAX4, PPP1R3A, PRSS37, RNF148, SLC26A5, ST7, TES, THAP5, TMEM229A, TSPAN12, WNT16, WNT2
Module 1536 (enriched for snoRNA binding): DDX21, NCL, NOP58, PDCD2, PRR18, TBL3, ZNHIT6
Module 1537: ABTB1, EIF5A2, GDF10, HLA-DOB, NMNAT3, PLXND1, PRR23A, ZNF286B
Module 1538 (enriched for global genome nucleotide-excision repair): DDI2, IPO9, NFE2L1, NGLY1, PLAA, PRR24, RAD23B, TXNL1, UBC, USP14, USP15, USP38
Module 1539 (enriched for response to insulin): APOB, DBN1, DTNB, HADHA, KHK, PIN1, PRR30, PUM2, RTN4
Module 1540: CHRNA3, ELOVL5, LINGO3, PRRT1, SLC39A3, ZNF223, ZNF554, ZNF77
Module 1541: CCDC127, CFB, DAP, KIAA0319, OR1E1, PRSS16, SERPINE3, SLC17A2
Module 1542 (enriched for metallocarboxypeptidase activity): AASS, AGBL3, ARHGEF5, ATP6V0A4, BRAF, CNTNAP2, CPA1, CTAGE4, EPHB6, FLNC, KEL, KLF14, OR9A2, OR9A4, PODXL, PRRT4, PRSS1, PRSS37, RAB19, RNF148, SLC37A3, STRA8, TAS2R3, TMEM140, TRPV5, TSGA13, WEE2, ZNF783
Module 1543 (enriched for RNA processing): CCAR1, HNRNPD, HNRNPUL1, MATR3, PRRC2A, PSMD5, RBM5
Module 1544 (enriched for intra-Golgi vesicle-mediated transport): GOSR2, NPLOC4, NSF, POLA2, PSTPIP1, TRAPPC3
Module 1545 (enriched for nervous system process): ADD1, APBB2, ATP10D, BEND4, CCKAR, CHRNA9, CNGA1, CORIN, CWH43, FGFBP2, FRYL, GABRB1, GABRG1, GRK4, KCNIP4, KCTD8, KLHL5, LDB2, LGI2, LIMCH1, MAN2B2, MRFAP1L1, N4BP2, NWD2, OCIAD1, PACRGL, PCDH7, PGM2, POLN, PPP2R2C, RAB28, RELL1, S100P, SEL1L3, SH3BP2, SH3TC1, SLC10A4, SLC34A2, SLIT2, SMIM14, SORCS2, TBC1D1, TBC1D19, TEC, TLR6, TMEM156, TXK, UVSSA, WDR19, ZAR1, ZCCHC4, ZFYVE28
Module 1546: ABCA2, AIF1L, AK1, AK8, ASB6, C9orf16, C9orf50, C9orf9, CARD9, CCBL1, CCDC183, CERCAM, CIZ1, DBH, DNM1, EGFL7, FAM73B, FAM78A, FNBP1, GLT6D1, GPR21, KIAA0368, KIF27, LAMC3, LCN15, LCN2, LCN6, LCN8, LHX3, LRRC8A, LRSAM1, NPDC1, NTMT1, OBP2A, OR1J4, PHPT1, PHYHD1, PIP5KL1, PKN3, PPAPDC3, PTBP3, PTGES2, PTGS1, RABEPK, RALGDS, RNF224, SARDH, SDCCAG3, SH2D3C, SH3GLB2, SOHLH1, SPTAN1, SSNA1, STKLD1, TBC1D13, TMEM8C, TOR1B, UCK1, USP20, WDR38, ZBTB43, ZBTB6, ZDHHC12, ZNF79
Module 1547 (enriched for protein dephosphorylation): ADAM29, ARMC1, GMPPA, PPM1A, PTPN3, STK11IP
Module 1548: ATAD2B, FNDC3A, GPALPP1, MLNR, PTPRK, RAB39A, SLC25A30, TMEM100
Module 1549 (enriched for negative regulation of endothelial cell proliferation): AGBL3, ANKRD7, ARF5, ASZ1, CAV1, CAV2, CFTR, CPA1, CPED1, FBXO24, FOXP2, FSCN3, GRM8, HBP1, IFRD1, IFT22, IMMP2L, KCND2, LAMB1, LRRN3, PPP1R3A, PTPRZ1, RNF148, ST7, TBXAS1, TES, THAP5, TSC22D4, TSPAN12, WNT16, WNT2
Module 1550 (enriched for proteasome core complex): IFT22, MFSD4, PSMA5, PSMA6, PTRHD1, SLMAP
Module 1551: CASP4, CLOCK, EXD2, FPR3, FZD4, MMP7, PTS, TMEM123
Module 1552 (enriched for nervous system process): ADD1, APBB2, ATP10D, BEND4, CHRNA9, CNGA1, CORIN, CWH43, FGFBP2, FRYL, GABRA4, GABRB1, GABRG1, GRK4, KCNIP4, KCTD8, KLHL5, LGI2, LIMCH1, MAN2B2, MRFAP1L1, MXD4, N4BP2, NIPAL1, NWD2, OCIAD1, PCDH7, PGM2, POLN, PPP2R2C, PTTG2, RELL1, S100P, SH3BP2, SHISA3, SLAIN2, SLC10A4, SLC34A2, SMIM14, SORCS2, TBC1D1, TBC1D19, TEC, TLR10, TLR6, TMEM156, TXK, WDR19, ZAR1, ZCCHC4, ZFYVE28
Module 1553: ARIH2OS, CERKL, CYS1, IFIH1, KCTD18, PTX3, RAB32
Module 1554 (enriched for hair follicle morphogenesis): DEFA6, FOXQ1, LLPH, PXT1, TIMM50, TMEM143
Module 1555 (enriched for positive regulation of protein localization to nucleus): HIST1H2AI, MAGI1, OR10C1, PYHIN1, TRIM58
Module 1556 (enriched for transcription elongation factor complex): ADAT2, ALKBH8, C14orf166, CTU1, CTU2, DDX1, DPH3, ELP2, ELP3, ELP4, ELP5, ELP6, FAM98B, IKBKAP, KTI12, METTL1, MMS19, MOCS3, NR2C2AP, PUS3, PYROXD1, RNF25, RTCB, SSB, TPRKB, TRMT61A, URM1, WDR4, ZPR1
Module 1557 (enriched for beta-catenin-TCF complex assembly): BCL9L, CTNNB1, GATA6, HNF4A, QARS, SLC1A5, TCF7L2, UBE2Z
Module 1558: CD8A, IFI44, NPM2, NRG1, QRICH2, RBP7, SLC2A5, ZNF572
Module 1559: C1orf105, CD244, CHD2, EDEM3, ERVFRD-1, HIRIP3, KCNK6, LAMC2, MAP1LC3C, MCF2L2, MFGE8, ODF3B, OR10Z1, PEBP4, QSOX1, SLC36A1, SPRR4, SWT1
